# Indisulam

Organism: Homo sapiens
Source: Enrichr library LINCS L1000 Chem Pert Consensus Sigs
Set type: genes differentially expressed after treatment with a drug or compound
Resource: https://maayanlab.cloud/sigcom-lincs/#/Download

Up-regulated or higher (246):
S100A7 CYP1B1 LY96 STK39 STAP2 KCNS3 CDC25B MRPS33 LPAR6 MOSPD1 WDR7 PRRG1 TBX3 MUC5AC SPARCL1 SPTLC1 KRT14 MT1E RAPGEF5 GNE ITM2A ZZZ3 EIF5A EIF2S3 ADIRF
CPB1 HLF CHI3L1 PTGDS ARL6IP1 ASH2L GNG11 IGFBP6 NPC2 RGS4 JAM2 SERPINA3 APOL1 MAT2B DHCR24 SELE HK2 AK4 PLPP3 NSDHL CCL19 S100A14 KLHL21 MOAP1 GBP2
SLC2A10 CASP7 EIF2AK3 MSMO1 DNAJB9 SLC26A3 EFHD1 CXCR4 KCNJ2 AKR1B10 LPAR1 TSPAN8 GREM2 PI3 KDSR MYO1D MTERF3 GAS1 SLC35D1 SFRP4 DNAJB4 KRT6A PFKL CHI3L2 PMP22
PLPBP ABHD4 C3 LUM KRT19 TSPAN13 KRT5 SSPN GPNMB HSPA8 OLFM1 AQP3 CHEK2 PRDX1 TBC1D4 JMJD6 MMP3 DCN MAL SOX11 SH3BP4 STATH ATP6V1D GNAI1 WNT5A
MICB MUC5B MMUT TP63 GOLPH3L CXCL12 ZDHHC6 IFITM3 PENK TNFAIP6 TMEM45A TSC22D1 ADH1C MAFB SERPINF1 KRCC1 CLCA2 WIPF1 TRIM36 IFITM1 TUBB6 AUH FMO4 FKBP1B SERPINI1
ANG DPM1 COMP SLC19A2 CXCL13 CLCA4 AKAP12 IL6 NR3C1 PAMR1 PADI2 CAV1 OXA1L PXDN SAP18 IGFBP4 IARS2 SHOC2 LDB2 LBH DSP IFI27 MYBPC1 COL14A1 TMEM176A
SPRR3 GGH MFAP4 BHLHE41 FRZB VSNL1 EGR2 RPIA FBXO11 AKR1B1 CD3D YPEL5 CASP2 NRN1 GPC3 LYZ CEACAM7 TXNDC9 CXCL14 AK5 CD2 INSIG2 CDKN1C TPM2 DKK1
DLK1 FAM171A1 OPTN ERLIN2 CH25H SRD5A1 APOL3 TFAP2C FGF13 SRPX SDCBP TACSTD2 GCH1 KCNK1 PEG3 AMPD3 KRT15 PTGER4 CEPT1 ZHX2 GOLGA7 CEACAM1 ACKR1 PROM1 CXCL8
GLUL EEIG1 PDE4DIP KRT13 VAMP1 EVI2A CDH2 LHFPL6 COL15A1 STMN2 CNOT4 C1S HSPH1 ALCAM C1R ABHD6 CLEC2B PIK3CD TMSB15A CALR CAPN3 PIP MAP2K5 SOD2 CSTA
CAMK2N1 CYTL1 MAN2A1 CFB AUTS2 GPX2 BCL11B DKK3 KRT17 RARRES1 IL1RN CELSR2 FUT8 CD9 NTRK2 IFITM2 IDI1 GATA3 HLA-DPB1 ADM MXRA5

Down-regulated or lower (241):
ABCA3, ABHD2, ACSL1, ACTN4, ADAM8, ADGRE5, AGR2, AHCYL1, AKR7A2, AKR7A3, ALDH2, AMDHD2, AMIGO2, ANGPT1, ANXA4, ANXA5, AP2B1, APOBEC3B, ARFGAP3, ARPC1B, ASPH, ASRGL1, ATP7A, ATP8B1, B4GALT6,
BCHE, BOP1, BSCL2, C5AR1, CALB1, CAPN2, CAPRIN2, CAPZB, CCDC86, CCDC92, CCNH, CDA, CDC20, CDC42EP3, CDC45, CDK2AP1, CENPU, CIAO3, CIB2, CIDEC, CKB, CLC, CLEC11A, CLGN, CNOT6,
COL4A3, COLEC12, COQ4, CORO1C, COTL1, CPD, CPM, CREB1, CTBP2, CTPS1, CTSH, CUEDC1, CUX1, CXCL3, DACH1, DDX11, DENND1B, DERA, DMXL2, DNM1L, DPP4, DSTN, E2F2, ECI1, EMP3,
ERC1, ERCC1, EXOSC4, EXPH5, FADS1, FAM13A, FANCL, FBXL5, FCER1G, FCGR2A, FHL1, FNDC3B, FXYD2, G0S2, GRIA2, GUCY1A1, HAUS2, HBD, HEBP2, HMBS, HOOK2, HOXB2, HOXB6, IFI44L, IFT57,
ILK, INSM1, IRAK1, IRF8, ISG15, ITGA5, ITGAM, KANK1, KAT2B, KDM5D, KLK11, LMNA, LPCAT1, LPL, LPP, LST1, LYN, LZTS3, MACF1, MAGEA1, MAGEA12, MAGEA3, MAGEA4, MAGEA6, MAP7,
ME3, MGLL, MGP, MICALL1, MID1, MMP1, MPP1, MRPL28, MRPS16, MRPS34, MX1, MXD4, MYBL1, NACC2, NBN, NCF2, NCOR2, NDUFS8, NKX2-1, NME3, NME4, NOP56, NPIPB3, NPR3, NR4A2,
NT5E, NUP210, OSGEP, PBX3, PCK1, PCNA, PCP4, PDGFC, PDLIM3, PF4, PI4KA, PLAAT3, PLCB1, PLXNB2, POLE2, PON2, PON3, POP5, POSTN, PPARG, PPBP, PPP1R13B, PPP1R14B, PPP2R3C, PRKAR2B,
PRKCA, PRPF4, PSIP1, PTGER2, PTP4A3, QPCT, RAD23A, REC8, REEP1, REV3L, RGS10, RGS17, RHOT2, RIPK2, RNASE2, RPL10, RPS4Y1, RUFY2, SCN3A, SEL1L3, SERPINA1, SERPINB6, SFTPA2, SFTPB, SFTPC,
SIL1, SINHCAF, SLC24A3, SLC26A2, SLC2A5, SLC39A4, SLC4A4, SLC7A7, SMCHD1, SMTN, SMYD3, SOHLH2, SORBS1, SPINK2, SPON1, STAT4, STK10, STUB1, TAOK3, TBL3, TGFB1, TIMP4, TKTL1, TLE2, TMEM158,
TMEM230, TNIK, TSC2, TSEN2, TSR3, TYMS, UBE2S, WSB1, YBX3, ZBTB20, ZNF331, ZNF43, ZNF44, ZNF586, ZNF611, ZSCAN18
